Organism: Homo sapiens
Source: Harmonizome dataset CM4AI KOLF21J CRISPRi Gene Perturbation Atlas
Set type: gene perturbation
Association: gene-gene perturbation associations by differential expression of gene A following perturbation of gene B
Measurement: gene expression by RNA-seq

Increased expression (268):
RGS9BP, CX3CL1, TMEM176B, ZEB2, RAX, TM4SF1, TMEM151A, UPB1, MYBPC3, ADTRP, APLN, KCNJ4, CYP2A13, CELF6, FAM153A, RAET1E, ZNF98, ARHGDIB, TSSK4, NDRG1, RNF17, ENPP6, GOT1L1, SCG2, SACK1A,
EPHX4, RSPO3, TAL2, CYP26A1, TRPC5OS, RNF39, KIAA1755, ARSH, FGF7, KRTAP4-1, GPT, KRTAP13-4, ZC2HC1B, GPRASP1, C1GALT1C1L, C8orf74, TCAF2, SERF1A, ANKRD34A, GCKR, SFTPB, BSX, TNFRSF9, OR1L8, GPR183,
ZNF324, RLN3, ZC3H11B, OR2A2, ACKR5, SQOR, IRAG2, SLC7A13, YIPF7, ROPN1L, MYH6, CXCL13, DNAAF1, OR1C1, ASB5, OR52E5, PLAAT4, GPRASP3, DRC5, HSFX3, IL6ST-DT, CPNE8-AS1, CIMAP1B, MDFIC2, INSYN1,
MINDY4B, PEAK3, CFAP299, RTL5, LY6H, LY6K, KCND3, ZAN, GZMM, DNASE2B, BBS5, GAPDHS, C1orf87, GGT5, PRB2, KLHL33, PCDHA3, TMEM229A, C1QTNF1, PIWIL1, ZNF705A, ABCA9, ARL14EPL, DYNAP, DLK2,
MOV10L1, PNPLA1, HAL, ALG10B, UTS2, FIZ1, IZUMO1, GPD1, PCDHGB1, CXCR2, NOX3, NOX1, SLC32A1, LAIR1, FBP2, F2RL2, KCNF1, CPA2, NPBWR1, GCNT3, AQP6, GSTT2B, SPTBN5, NPPA, KCNK2,
NIM1K, MR1, CEBPE, CDC20B, HSD17B13, TNF, C6orf163, HUS1B, DRD3, C2CD4B, VWF, VAV1, DLX2, LHX2, BCL2L15, PSG4, EFCAB12, GFY, CSNK1A1L, MEIS1, SIGLEC11, EPHA5, ZC3H12D, WNT7A, DNTT,
HOPX, PLA1A, C20orf144, TEX12, UTS2B, SERPINI2, CTXN2, CRYBA1, GOLGA8M, FOXP2, CPO, TMEM45B, SYTL4, MAPK8IP2, TMEM86A, WFDC10B, CLCA1, CYP2J2, ADGRF5, AMER2, TECRL, LPAR5, AGR3, PMP2, HHIP,
IL17D, RAB7B, LANCL3, DNAH8, GP1BB, TMEM215, MMP10, ANGPTL3, LRRC32, CPTP, ANXA8, TGM3, CHRNB4, TEKTIP1, GPT2, CALB2, PCCA, ERVK3-1, MIMS1, RYBP, SLC6A15, CXCR4, NEK9, LRCH3, PDCD6IP,
ASCC3, BRD10, NSUN7, SLC35F2, C19orf38, ACSL6, PITPNM1, SLC11A1, HRH4, OSBPL10, HIRA, RHOT2, ADRA1D, CBX4, GJA1, ZBTB42, COL16A1, HPD, FAM167B, RUMY2, SHROOM2, DOCK10, DNAJC5G, PANO1, YTHDC1,
DZIP1, SMC4, ORC4, ZNF827, ODC1, ZFYVE1, NSD2, MGAT4C, CDK11B, GARNL3, SMARCA1, WIPI1, FAM24B, MAP3K10, IPO9, HYCC1, FAM20A, ENPP1, SCD, PCBP3, PCOLCE2, IFT140, PLEKHO2, LRRC2, FIGNL1,
TAFA1, STOM, ZFR2, TMEM130, FRYL, LGALS1, MRPL10, THG1L, HEXA, FAM89B, KLC2, PEX26, AJUBA, HSD17B8, SLC25A19, ZNF800, CEP290, E2F8

Decreased expression (129):
CHST3, DBP, ARHGEF25, ARHGAP21, SPNS2, ETNK1, MED10, DNAJC28, WDR81, RBKS, GIN1, CDKL4, CCDC102A, TSGA10IP, DENND6B, FAM110D, CBLIF, PNMA8C, GFRA3, NLRP7, GALNT9, LAG3, OPN1SW, GREM1, S100A2,
MATCAP2, PHYHIPL, PTGFRN, MS4A6E, CELF3, NANOS3, OR2B6, IQCC, AIFM3, TNS1-AS1, VN1R1, RGPD1, IRF8, MOG, CLEC4A, RSAD2, ANKRD53, PRH2, SPEF2, CNDP1, RUNDC3B, ATG14, LAMA4, APBA3, PLSCR4,
PLEKHG6, GABRA5, RYR3, SLC35D2, PKD2, ZBTB22, RPL15, RBBP4, POLR1G, HDAC8, FAM227A, ETFRF1, LENG8, SEC62, NOMO1, SPAG7, KCNA3, EPS8L2, ZNHIT2, ELAC2, RPP14, UCP2, ARHGEF40, POLDIP2, ATP8B3,
WDR24, RHBDL1, USP35, PLXDC1, PITPNM3, DKKL1, BIK, DAPK1, CCDC149, JUND, SPNS1, ACP3, XKR7, PCSK1, SLC26A3, TRAPPC6A, DHRS4L2, EFL1, CKS1B, CIB1, TAS2R20, TMEM191C, WDR49, MGARP, EIF1B,
DNAL1, UBE2T, PIM3, ATP23, RPS27L, STARD13, STARD4, GBF1, RRAGD, NUCB1, RPS9, ARHGEF6, RNASET2, C19orf25, SELENON, UFL1, COMT, KPNA1, PSMC3, ANXA5, STYX, PHB1, NDUFA6, VPS37C, ALG1,
UROS, PSMG3, FTL, AGFG2

Set: GPRC5C
G protein-coupled receptor, class C, group 5, member C. The protein encoded by this gene is a member of the type 3 G protein-coupled receptor family. Members of this superfamily are characterized by a signature 7-transmembrane domain motif. The specific function of this protein is unknown; however, this protein may mediate the cellular effects of retinoic acid on the G protein signal transduction cascade. Two transcript variants encoding different isoforms have been found for this gene. [provided by RefSeq, Jul 2008] (NCBI Entrez Gene Database, 55890)
